Organism: Homo sapiens
Source: Harmonizome dataset Tahoe Therapeutics Tahoe 100M Perturbation Atlas
Set type: drug perturbation
Association: gene-drug perturbation associations by differential expression of gene following drug perturbation
Measurement: gene expression by RNA-seq

Increased expression (100):
HNRNPA2B1, HNRNPU, HSP90AB1, TMSB4X, HSPA5, CENPF, CDH6, THBS1, ADGRV1, ITGB1, TPM3, HSPD1, TOP2A, NCKAP1, CALR, YWHAE, HMGB2, SUPT5H, ARL6IP1, ROBO1, PRKDC, NCOR1, YWHAZ, COL3A1, TAF1D,
CHD1, STAG2, BZW1, MKI67, CCT5, HNRNPR, SFPQ, CKAP5, NPM1, ANXA1, CSDE1, MRPS30, SLC5A3, HNRNPA3, EEF1A1, POLR2B, RPL41, MYH9, PEG10, COL11A1, USP9X, ACSL3, FNDC3B, HNRNPK, SPAG9,
XPOT, RAD21, TSC22D2, ZNF217, UACA, HNRNPA1, DNAJC5, AP3B1, CDC73, SPTBN1, ENO1, HEY1, HSPA8, MAPRE1, NFKBIA, EIF3E, PICALM, SMG1, ANLN, LSM14A, SPTAN1, EIF4G2, SERINC1, PPM1B, PGAP1,
ADAM10, DDX6, CALM2, LEMD3, LBR, TOP2B, TEX11, DDX3X, KDM1A, UBE2D3, H1-4, MAP4, ABL2, IGF2BP3, BHLHE40, KIF5B, NUSAP1, PPP4R1, XRN2, SMURF1, ETV1, PHF3, HNRNPM, SWAP70, KDM3A

Decreased expression (100):
- VIM (vimentin)
- GAPDH (glyceraldehyde-3-phosphate dehydrogenase)
- IMMP2L (inner mitochondrial membrane peptidase subunit 2)
- TMSB10 (thymosin beta 10)
- ATP5F1B (ATP synthase F1 subunit beta)
- RPS6 (ribosomal protein S6)
- RPS16 (ribosomal protein S16)
- CTNNA2 (catenin alpha 2)
- RBMS3 (RNA binding motif single stranded interacting protein 3)
- RPS8 (ribosomal protein S8)
- RPLP1 (ribosomal protein lateral stalk subunit P1)
- ACTG1 (actin gamma 1)
- MDK (midkine)
- RPL11 (ribosomal protein L11)
- RPL19 (ribosomal protein L19)
- BMPR2 (bone morphogenetic protein receptor type 2)
- GNAS (GNAS complex locus)
- CADM2 (cell adhesion molecule 2)
- RPS23 (ribosomal protein S23)
- PARD3B (par-3 family cell polarity regulator beta)
- RPS19 (ribosomal protein S19)
- PDE4D (phosphodiesterase 4D)
- ERBB4 (erb-b2 receptor tyrosine kinase 4)
- ITGAV (integrin subunit alpha V)
- RPLP2 (ribosomal protein lateral stalk subunit P2)
- FTL (ferritin light chain)
- RPS21 (ribosomal protein S21)
- PTMA (prothymosin alpha)
- PRTG (protogenin)
- PFN1 (profilin 1)
- RPS12 (ribosomal protein S12)
- EIF1 (eukaryotic translation initiation factor 1)
- SYT1 (synaptotagmin 1)
- HS3ST5 (heparan sulfate-glucosamine 3-sulfotransferase 5)
- RPL23 (ribosomal protein L23)
- RPL32 (ribosomal protein L32)
- CDH10 (cadherin 10)
- RPL28 (ribosomal protein L28)
- DOCK5 (dedicator of cytokinesis 5)
- RPS10 (ribosomal protein S10)
- TENM3 (teneurin transmembrane protein 3)
- RPS27A (ribosomal protein S27a)
- RPS4X (ribosomal protein S4 X-linked)
- ANKRD12 (ankyrin repeat domain 12)
- HCN1 (hyperpolarization activated cyclic nucleotide gated potassium channel 1)
- RPS13 (ribosomal protein S13)
- AKAP9 (A-kinase anchoring protein 9)
- MARCKS (myristoylated alanine rich protein kinase C substrate)
- RPL37 (ribosomal protein L37)
- RPS24 (ribosomal protein S24)
- HSPB1 (heat shock protein family B (small) member 1)
- PRR16 (proline rich 16)
- ASH1L (ASH1 like histone lysine methyltransferase)
- MEIS2 (Meis homeobox 2)
- NCOA2 (nuclear receptor coactivator 2)
- SRSF11 (serine and arginine rich splicing factor 11)
- PHIP (PHIP subunit of CUL4-Ring ligase complex)
- LOC112694756 (uncharaterized LOC112694756)
- YWHAB (tyrosine 3-monooxygenase/tryptophan 5-monooxygenase activation protein beta)
- PLPP1 (phospholipid phosphatase 1)
- MT2A (metallothionein 2A)
- RBM25 (RNA binding motif protein 25)
- LOC102724023 (glutamine amidotransferase class 1 domain containing 3B)
- RPL7A (ribosomal protein L7a)
- RPL34 (ribosomal protein L34)
- NTM (neurotrimin)
- MBD5 (methyl-CpG binding domain protein 5)
- CSMD3 (CUB and Sushi multiple domains 3)
- EIF5B (eukaryotic translation initiation factor 5B)
- TRPS1 (transcriptional repressor GATA binding 1)
- RPL35A (ribosomal protein L35a)
- RPS5 (ribosomal protein S5)
- DSTN (destrin, actin depolymerizing factor)
- GLI3 (GLI family zinc finger 3)
- RPL31 (ribosomal protein L31)
- UQCRB (ubiquinol-cytochrome c reductase binding protein)
- RPS15 (ribosomal protein S15)
- ANK2 (ankyrin 2)
- KTN1 (kinectin 1)
- ZC3HAV1 (zinc finger CCCH-type containing, antiviral 1)
- GALNTL6 (polypeptide N-acetylgalactosaminyltransferase like 6)
- KMT2C (lysine methyltransferase 2C)
- RPL30 (ribosomal protein L30)
- RPL5 (ribosomal protein L5)
- RCC1 (regulator of chromosome condensation 1)
- RAB2A (RAB2A, member RAS oncogene family)
- FOXP2 (forkhead box P2)
- ADNP (activity dependent neuroprotector homeobox)
- COG5 (component of oligomeric golgi complex 5)
- RTN3 (reticulon 3)
- SLC25A5 (solute carrier family 25 member 5)
- COX6B1 (cytochrome c oxidase subunit 6B1)
- ATP5MG (ATP synthase membrane subunit g)
- P4HA1 (prolyl 4-hydroxylase subunit alpha 1)
- RPS14 (ribosomal protein S14)
- HMGB1 (high mobility group box 1)
- CNRIP1 (cannabinoid receptor interacting protein 1)
- RPL36A (ribosomal protein L36a)
- FBL (fibrillarin rRNA 2'-O-methyltransferase)
- PCBP2 (poly(rC) binding protein 2)

Gene set: Mozavaptan_NCI-H661
Mozavaptan perturbation in NCI-H661 cell line (Tahoe Therapeutics)
